Organism: Mus musculus
Source: Enrichr library RNAseq Automatic GEO Signatures Mouse
Set type: genes differentially expressed between conditions of a GEO RNA-seq study

Up-regulated or higher (248):
Hacd2, Iffo1, Gad2, Csdc2, Vdr, Hapln1, Pde5a, Gpc1, R3hdml, Tpcn1, Egln3, Asb5, Pitx2, Kcnf1, Ighv5-16, Ctrb1, Sh3glb1, Rb1, Gm5105, Carns1, Frem1, Rtkn2, Strip2, Sh2b1, Pax3,
Mef2a, Chrng, Peg3, Ppfia3, Ccdc141, Reep1, Mapkapk3, Dlx3, Map7, Phldb3, Rapsn, Cyp26a1, Ifitm10, Pard3, Tnnc1, Fgfr4, Mmp28, Zfp568, Cacna1b, Sytl2, Tecrl, Fbxo17, Cdc14b, Igsf21, Myl4,
Glt28d2, BC051019, Calcoco1, Tbx4, Akr1b1, Susd5, Cdk5r1, Pkhd1, Pdcd4, Hes6, Purb, Prelp, Myod1, Lama5, Fbxl13, Nwd1, Pkp1, Scx, Syt12, Ide, Dll1, Iqsec3, Angpt1, Dpyd, Dipk2a,
D130052B06Rik, Lix1, Whrn, Vnn3, Tead4, Fam163a, Osgin1, Slc29a1, Stab2, Hoxa7, Kcnq4, Serpina6, Pakap, Musk, Porcn, Mrpl23-ps1, Mamstr, Dhtkd1, Marchf11, Exoc3l, Aif1l, Sap30, Rps12-ps4, Slco1a6, Bbox1,
Pgm5, Tas1r1, Myh3, Pkp2, Lpar3, Nudt4, Mtss1, Ncam1, Lzts1, Otos, Psg17, Scn5a, Trim16, Ttc9, Sox8, Adgrg1, Rtraf, Cyld, Six1, Cdc42ep3, Deptor, Chrnd, Lypd6, Abca6, Wfs1,
Enpp2, Tnnt2, Popdc1, Wnt9a, Frmpd1, Btbd17, Fads3, Tjp1, Actc1, Lrrn1, Rps6kb2, Cpa4, Myo15b, Ecrg4, Nid2, Plxna2, Otog, Hspa8, Chrna1, Ralgps2, Arpp21, Pappa2, Baiap2l1, Cyp26c1, Myog,
Gm17455, Ttll1, Cavin4, Ccdc88c, Fmod, Plekhh1, Pmaip1, Cst6, Zdbf2, Mamdc2, Mymk, Palmd, Pde1c, Lemd1, F2, Lman1l, Cdh15, Mymx, Ankmy1, Pcbd1, Myf5, Shisal1, Chrnb1, Gm12901, Tnfaip3,
Plaat3, Acsl6, Dlx4, Cpxm2, AC109138.1, Sntb1, Fndc5, Fhip1a, Duxbl1, Herc1, Gnao1, Plcxd2, Sack1a, Smoc1, Fbxl2, Pitx3, Casq2, Msi2, Gm10036, Ddx19b, Rassf7, Hoxa6, Pla1a, Plekhg5, Gstp2,
Dapk2, Ptprd, Dmrt2, Pnma8b, Gm2830, Col26a1, Cd82, Igkv5-39, Clrn1, Il12a, Nes, Spp1, Gjd4, Drp2, Cpne4, Zim1, Erfe, Qrfp, Cdc50b, Stc2, Pclo, Popdc3, Dmwd, Lrp4, Thsd4,
Tpd52l1, Cd300ld4, Hacd1, Itga7, BC067074, Hecw2, Acad10, Fsaf1, 2310022B05Rik, Myh8, Syt8, Slc2a5, Cnot6l, Lrp11, Mybph, Prkag3, Tekt5, Dbndd1, Lamb3, Eya1, Igfbp2, Rps7, Aldh3a1

Down-regulated or lower (250):
4833420G17Rik, A930004D18Rik, AC152063.15, Adam12, Adam15, Adgrl1, Adi1, Afap1, Amph, Anxa2r1, Apc2, Apol11b, Arhgap31, Arhgef25, Arpc1b, Arsb, Arxes1, B430203G13Rik, B4galnt1, B630019K06Rik, Basp1, Bcat1, Begain, Bex3, Bglap3,
Brsk1, Calm3, Carmil1, Cd300ld2, Cd34, Cd68, Cdh24, Cdk14, Cfap100, Cfp, Ckap4, Clip2, Col16a1, Col27a1, Col3a1, Col5a2, Col6a3, Cpt1c, Cpxm1, Crabp1, Cracd, Creb3l2, Crtap, Csf3, Ctsk,
Cttnbp2nl, Cyba, Dcbld2, Dennd2a, Dhcr24, Dipk1b, Dkk2, Dlg4, Dnm1, Dock1, Dpysl2, E2f1, Ecm1, Efna5, Emilin2, Eml1, Entrep3, Epb41l1, Epb41l3, Epha7, Ephb2, Erp29, Fads2, Fam217b, Farp1,
Fbln5, Fbn2, Foxf1, Fstl1, Fxyd5, Garem2, Gas2l3, Gm10259, Gm10288, Gm11942, Gm13410, Gm15459, Gm3375, Gm3739, GM42742, Gm4875, Gm5124, Gm5575, Gm6685, Gm6728, Gm6733, Gm7993, Gm8494, Gm8730, Gm9260,
Gm9285, Gm9913, Gpr137b, Gpr153, Gpr173, Gpr85, Gria3, Grin2d, Hdgfl3, Hebp1, Hic1, Hsd3b7, Htra1, Ier5l, Ifi30, Ifitm2, Ifngr2, Il1rap, Il1rl1, Il1rl2, Insyn2a, Itgam, Itgav, Jpt2, Klra1,
Kpna2rt, Laptm4b, Layn, Ldlr, Lfng, Lhx6, Lilra6, Limd2, Lingo1, Lingo2, Lmo1, Lpar2, Lrfn1, Lrrc42, Lrrc8c, Lrrtm2, Ltbp1, Ltbp2, Lxn, Magee1, Man2a1, Matn2, Mcc, Mcf2l, Mdk,
Mfap2, Mmp19, Mmp9, Mras, Mrgprf, Mrto4-ps2, Msi1, Mtmr11, Mtmr4, Myo1h, Ncf4, Ndn, Nfam1, Nicol1, Nid1, Nphp4, Nrp2, Nsg1, Nudt10, Osbpl6, Osr2, P3h3, P4ha3, Pcdh15, Pcdh19,
Pcdhgc5, Pde4a, Pdgfra, Pdxk, Pear1, Pik3r5, Pip5k1c, Pira1, Plppr3, Pltp, Pnck, Postn, Ppm1m, Praf2, Prkd2, Prr7, Ptprf, Ptprs, Pygb, Rab6b, Rac2, Rac3, Rgma, Rnf26rt, Ror2,
Rtraf-ps, Scpep1, Sh3bgrl3, Sh3bp1, Sh3gl3, Shc1, Shc2, Shfl, Shroom4, Slc25a13, Slc75a1, Smarca1, Smim10l2a, Socs5, Spi1, Spr-ps1, Spred1, Src, Srgap1, Ssh1, Steap3, Stk39, Tbc1d16, Tbc1d2b, Tbkbp1,
Thbs3, Timd4, Tm4sf1, Tmem164, Tmem200b, Tnfaip6, Tnrc18, Tpst1, Tspyl3, Tsx, Ttc7, Ttyh3, Tyro3, Uap1l1, Ubqln2, Vegfd, Vmn1r-ps32, Vstm5, Wdfy1, Wwc1, Zan, Zcchc12, Zfp467, Zfp521, Zfp618

Set: Losses Nf2 Pleural Mesothelioma GSE131942 1
Study: GSE131942
